Organism: Homo sapiens
Source: Enrichr library Sciplex Drug Perturbation Signatures 2025
Set type: genes differentially expressed after treatment with a drug or compound
Resource: https://jaspar.elixir.no/

Up-regulated or higher (500):
ABCB8, ABHD18, ABL1, ABTB2, ACACA, ACADVL, ACTG1, ACTN4, ACVR1, ADAR, ADARB1, ADGRV1, AFDN, AFF1, AFG2A, AGPAT2, AGPAT5, AIFM1, AIRIM, AK1, AKAP11, AKAP9, ALDH1A2, ALKBH5, ANK3,
ANKLE2, ANKRD17, APBB2, ARFGEF2, ARHGAP6, ARID3A, ARL15, ARL8B, ARMC1, ARPC1B, ASPM, ASXL2, ATF6, ATG2A, ATP1A4, ATP1B3, ATP7B, ATXN2L, ATXN7L3B, BABAM2, BCAS3, BCAT1, BCL2L13, BHLHE40, BID,
BLVRB, BMPR2, BRD2, BRI3BP, BSG, BST2, BTBD7, CALR, CAMKMT, CAMSAP1, CANX, CBFA2T3, CCAR1, CCDC32, CCDC82, CCDC85B, CCDC91, CDH12, CDK6, CDKAL1, CDR2, CEP350, CFLAR, CHCHD3, CHD1,
CHD4, CLASP2, CLIC2, CLSTN1, CMSS1, COCH, COMT, COP1, COX6A1, COXFA4, CRCP, CREM, CSDE1, CST3, CSTPP1, CUL4A, DAG1, DAND5, DAZAP2, DDIT4, DDX56, DENND1B, DENND5B, DESI2, DGCR2,
DHCR7, DIAPH1, DLGAP5, DNTTIP2, DOT1L, EDRF1, EEA1, EEF2, EIF3H, EIF3I, EIF3J, EIF3K, EIF4G1, EIF4G2, ELF2, ELK4, ELP4, ENO1, ENPP3, EP300, EPHB4, EPN2, EPRS1, ERC1, ESYT1,
ESYT2, ETF1, FAM13A, FAM178B, FAM53C, FASN, FASTKD4, FAU, FBXO11, FBXW7, FHIT, FLNB, FLOT1, FLOT2, FNBP1, FOXO3, FTL, FTO, FUS, GABPB2, GALNT5, GANAB, GAPDH, GARRE1, GATAD2A,
GCN1, GIPR, GLG1, GNB1, GPR137, GRAP2, GRIN2D, GSE1, HAT1, HBG2, HDGFL3, HEATR1, HERC1, HERC2, HIBCH, HIC2, HIPK2, HIRA, HM13, HMGA1, HMGCR, HMGCS1, HNRNPA1, HOMER1, HSP90AB1,
HSPA5, HUWE1, HYCC2, IARS1, IGF1, IGF2BP3, ILKAP, IMMP2L, IMMT, IMPDH2, INTS4, INVS, IPO9, IQGAP1, IQSEC2, ITPA, ITPR1, JARID2, JMJD1C, KAT6B, KATNIP, KCTD13, KDM6A, KHSRP, KIAA1958,
KLF6, KLHL22, KRT18, KTN1, LATS1, LDLR, LIMK2, LOC112694756, LPIN2, LRCH1, LRIF1, LRPPRC, LRRC58, LRRC8B, LYL1, MACF1, MADD, MAK16, MAN1A1, MAP2K1, MAP2K7, MAP4K3, MAP7, MAPK8, MAPK9,
MAPKAP1, MARCHF6, MARCHF7, MCM6, MCTS1, MED14, MEIOB, MFHAS1, MGAT5, MICAL3, MIMS1, MINK1, MLLT10, MRPL13, MRPL30, MRPL37, MRPL40, MSI2, MTA3, MUSK, MYCBP2, MYO9B, NAA15, NACC1, NAP1L1,
NARS2, NAV1, NCAPG2, NCOA7, NDUFAB1, NDUFS1, NDUFS6, NEMF, NFAT5, NFE2L1, NOP56, NPEPPS, NPLOC4, NR1H2, NR2F2, NR2F6, NRF1, NRIP1, NSMAF, NSRP1, NUCB2, NUCKS1, NUDT3, NUP62, NUP98,
OAZ1, OGT, OPA3, ORC3, OXCT1, OXSR1, P4HB, PA2G4, PABPC1, PACS1, PAPOLG, PARD3, PARD3B, PAXIP1, PCCA, PDAP1, PDE3B, PDHA1, PDIA4, PDIA6, PDLIM5, PDLIM7, PDS5A, PGP, PGRMC2,
PHB2, PHF14, PHF3, PHIP, PHTF2, PICALM, PIGN, PLEC, PNPLA8, POLE2, POLG2, POLR1A, POU2F1, PPARGC1B, PPHLN1, PPIG, PPP1CA, PPP1R12A, PPP1R9B, PPP2R2A, PPTC7, PRDX3, PRKCA, PRKDC, PRPF40A,
PRRC2C, PSMA5, PSMB5, PTPN22, PTPRR, PTPRS, PUM3, QKI, QPRT, QSER1, RAB11FIP1, RAD23A, RAD51B, RAP1GAP, RBFOX2, RBMX, RDH11, REDIC1, RHAG, RHOC, ROCK2, RPAP2, RPL10A, RPL13A, RPL14,
RPL15, RPL18A, RPL3, RPL35, RPL35A, RPL37, RPL39, RPL5, RPL8, RPLP0, RPLP1, RPLP2, RPN2, RPRD2, RPS13, RPS19, RPS21, RPS23, RPS28, RPS29, RPS5, RPS8, RSU1, RTN4, RYBP,
SAMD4B, SCAND3, SCD, SCN9A, SEC61B, SEC63, SENP6, SEPTIN6, SEPTIN9, SERBP1, SERINC1, SERPINA2, SERPINB9, SET, SF1, SLC20A1, SLC25A21, SLC25A5, SLC2A1, SLC2A3, SLC38A10, SLC38A2, SLC5A3, SLC6A8, SLC7A11,
SMC3, SMG1, SMG7, SMIM8, SNX1, SORBS1, SPINDOC, SPTBN1, SRGAP2C, SRPK2, SRRM1, SRSF10, SSX2IP, STAMBP, STAT3, STIL, STK40, STRN3, STXBP5, SUB1, SUFU, SUMF2, SYNCRIP, TANK, TARS1,
TASOR2, TBC1D5, TBCK, TCERG1, TCF7L2, TET1, TGFB1, TGFBRAP1, THOC1, TIMP1, TMBIM6, TMEM120B, TMEM161B, TMEM184C, TMEM217, TMEM41A, TNIK, TNRC6A, TOP1, TOR1AIP2, TPR, TPT1, TRA2B, TRAP1, TRAPPC10,
TRMT112, TRPV2, TSG101, TSPAN13, TTL, TTLL10, TTLL3, TULP4, TXN2, TXNIP, TYW1B, UBA6, UBAC1, UBAP1, UBC, UBE2D3, UBR3, UGGT1, USP34, USP37, USP8, VEGFA, VIM, VMP1, VPS13B,
VPS13C, VPS13D, VPS4A, WDR33, WDR43, WNK1, XKR3, XPO4, XPO7, XPR1, YDJC, YWHAB, YWHAE, YY1, ZBTB38, ZBTB7A, ZCCHC17, ZDHHC14, ZFR, ZKSCAN1, ZNF195, ZNF217, ZNF292, ZNF397, ZSWIM6

Down-regulated or lower (500):
HNRNPU, PPA2, GALNT15, RUSC2, ITGAV, MAP4, ZFC3H1, TAOK1, EPB41, PHKB, ASAP1, LCOR, BCCIP, GTSF1, CALN1, RREB1, OSBPL3, REV3L, TET3, IMMP1L, CLASP1, ZNF800, DOCK8, KIF2C, TMEM168,
GNAQ, CCDC88A, RPSA, NRDC, ABCC1, PBRM1, SEC23IP, GRB2, TM7SF3, MASTL, TRAK1, FOXP1, EDC3, XPO1, MORF4L1, KHDC4, HECTD4, CNNM2, TFCP2, MARK3, OSBPL9, LIMA1, SETD5, ZNF431, DNAJC7,
EYA3, SNRPD3, ATG2B, PDIA3, EXOC3L2, GTF2F2, KPNA4, SUPT5H, GTF3C2, ZNF445, SEL1L3, XRN1, COA1, KLHL20, SLC39A11, FOXN2, AGAP1, TFR2, TBC1D14, NUFIP2, CBFA2T2, HIVEP1, MYO1D, GDI2, ZFAND3,
DIAPH3, XRCC4, COLGALT2, YEATS2, BMP2K, SEC24A, PCMT1, ESRRA, ABHD2, ZNF146, RFC2, ABHD3, SLC39A10, PDS5B, RNASE1, SREBF2, XIAP, PRNP, ITFG2, DENND1A, ADD1, DCAF10, DNAJB6, CELF1, FGD6,
SUMF1, ZFPM2, GDNF, USP9X, PI4KA, UBE2R2, ARMH3, MEF2C, EIF4G3, MAPK6, FBXL13, MVD, FOXK2, GGNBP2, CHST11, ATF7IP2, KARS1, DMXL2, TMEM41B, RRP15, SRSF4, SNAP29, UBR1, CSMD1, SIL1,
CCNF, EPS15, BICD1, VPS8, PRP4K, WWOX, PPM1G, KDM2B, CERT1, PRKCSH, LNPK, DCHS2, CCDC125, ASXL1, STARD3, RCSD1, DMD, TMEM181, TRA2A, NIBAN1, PSME4, TBC1D32, STIP1, RAB27A, CDC27,
STAG2, PLCL1, POLA2, USP32, RERE, ZRANB3, FANCI, VGLL4, RPRD1A, GFPT1, SSH2, WDR70, CR1L, SOX6, SMC1A, PRKX, STK38, GPBP1L1, SH2B3, RNF111, MCU, MICAL2, CWF19L1, SNX25, RPS6KC1,
AGO1, TNKS, NKTR, ZFYVE28, GNGT1, TMEM135, FLT1, KIF2A, SAMD8, PDCD10, UBE4B, FDPS, CAPRIN1, PIF1, KDM5B, FAM193A, OSBPL8, ZBTB20, DHRS7B, BAZ2A, QTMAN, PTK2B, CUL2, ATXN2, CAPZA2,
DYNC1H1, ZRANB2, CDK13, CMIP, NDUFS4, CYRIB, NCOR2, SHLD2, CYTH3, ARID4B, NCK1, RABGAP1L, CHD6, SYNJ1, RAB40C, MCPH1, NALF1, SDHC, ANO10, TRIT1, ADAMTS3, SNX3, CPPED1, AGPS, TIMM17A,
NFATC3, TOMM70, ZCCHC8, FNBP4, WAC, ACSL4, KANSL1, KIF14, ZNF609, USP3, PPM1E, FBXO28, PPP6R3, VDAC2, YME1L1, DHX37, TTI1, ITCH, CCDC57, RPS16, GBE1, TTC28, CDC14A, UNC13D, LDAH,
FBXW11, RAP1B, SMARCC2, BPTF, ACBD3, MRPL20, ITGB1, PHF12, IGF2BP2, TCF12, COL6A5, CNOT9, MAPK1, CPED1, ATL2, PPP2R5E, HMBOX1, WEE1, CYP20A1, GABRG3, LRRC69, WASHC4, PIAS1, ETV6, STXBP1,
SLC25A17, WSB1, CHD7, ESF1, TULP3, GTPBP10, TPI1, CIZ1, KIDINS220, RTF1, MRPS18B, NSMCE2, NF2, PTPN12, ZNF496, NLRP1, ARCN1, ANK1, ST3GAL3, CYTH1, MOB1B, BCL2L1, FBXL18, MTHFD1L, DNAJC1,
LYN, PTGES3, GNPTAB, RNF149, PLCB1, NUP160, SOCS4, LRP12, LTBP1, PTPRJ, RAP1A, BMPR1A, CENPE, TUG1, ECE1, GOLM2, SLC2A13, ECHDC1, TMCC1, RTN3, RBM33, GPSM2, SUPT3H, GPBP1, SLC37A3,
CD164, PPP6C, AP2B1, TAF15, RB1CC1, B4GALT5, ACO2, AMBRA1, RBM39, COG5, FNDC3B, ATG7, VAPB, INO80, GRAMD1A, ZNF718, HMGXB4, SPAG9, DDX46, STYXL1, DLGAP3, RNF215, GMDS, DHDDS, HSPD1,
RABEPK, IWS1, UBE2L3, DST, PUS7, USP15, FKBP5, SOS1, HLCS, MBD4, NIPSNAP2, HSPA9, CNPY2, DENND4C, EML4, NOL4L, TCAIM, COMMD10, TENT4A, ACBD6, ANKRD13C, FOXK1, MYSM1, ARHGAP21, MRTFB,
ARFGEF1, KMT5B, UBE2I, SLC25A43, VTI1A, DYNC2I1, PUM2, BRAF, RSRP1, MARCHF3, GFOD1, NSD2, GAB2, MICU1, ATP6V0E1, LSM14A, CRLF3, SIK2, RAB3GAP1, ZNF175, SLC3A2, PIKFYVE, UBE2O, MYO3B, STK4,
ELOF1, CSE1L, MAP4K5, NLK, BLTP1, SUSD1, CCNL2, SMYD3, PIK3CA, ANKRD27, KMT2E, XRCC5, FBXL20, MFSD11, AEBP2, DBT, MBD5, MAP4K4, SLC25A42, PUM1, ZNRF3, NFYC, WDR26, DCAF7, FBXL17,
SUZ12, RBBP7, NUP153, TFRC, LYRM4, ZNF274, RCC1, QRICH1, MYB, DOCK11, ASH1L, CRTC3, XXYLT1, BLTP3A, USO1, ZNF586, PTPN7, KDM2A, PIK3CB, TELO2, NAA50, KEL, TRAPPC9, KDM3B, YES1,
NMT1, BCR, SMPD4, PLEKHA5, CD44, N4BP2L2, MAP3K5, KDM4B, HIP1, KDM5A, LARP4, CNKSR3, AGO3, CCNI, SNRPB, MAP3K14, WTAP, GIT2, NBEAL1, KLHL23, SCAF8, SPG11, DNAJC11, NCAPD2, KIAA0319L,
EMSY, HELB, STON2, ZNF33A, NF1, WDPCP, NUP107, FAM171A1, RCOR1, CREB3L2, GIPC1, YTHDC2, PRKCB, TMEM164, MIA3, TTC27, SIPA1L3, TAF2, TMEM63A, MKLN1, MCM7, AHCYL2, BRD10, SLC38A9, VCL

Gene list: K562 TRANYLCYPROMINE 10NM 24H
